Interferon Regulating Pd-L1 Pd-L2 GSE96619 1
Homo sapiens, Enrichr library RNAseq Automatic GEO Signatures Human

Study: GSE96619
Set type: genes differentially expressed between conditions of a GEO RNA-seq study

Up-regulated or higher (249):
OR2A20P, AC005943.2, RP11-1035H13.3, ABHD4, HSPA2, ENDOD1, SNX19, IER5L, PTDSS2, ENO2, TRAFD1, CYP1A1, PARP10, RP11-326A19.5, TUT1, CRIP2, RP13-395E19.2, ACADL, CCDC124, SCN1B, APBB1, LAIR2, DCAF12L2, CTD-2192J16.20, IFI35,
AARSD1, RABEP2, MICAL1, TAMALIN, PI4K2A, RDH5, KCNK2, BIRC7, DVL2, LA16C-306E5.2, PCDH19, OR2I1, CBLN1, TUBB4A, PRAF2, FN3K, ALG1, DYRK4, IL16, TM9SF1, PAQR4, CBLN2, SQSTM1, CSK, SLITRK2,
CCL13, KIF3C, AKT1S1, SPTAN1, PABPN1, ARHGAP24, LINC02693, TUBB3, HERC2, RARRES2P2, ADAM22, MAP3K10, IFITM1, CENPB, RP11-542C16.2, PAF1, ALDOB, HAGH, SLC61A1, UNC45A, XXBAC-BPG246D15.9, NAB2, KRI1, MTA2, GTPBP6,
GFI1, HSD3B7, HIRIP3, SLC34A2, TSR2, PLD3, RNF152, TAOK2, ZRSR2, RELL2, GATA6, RPP25, IER2, HSD17B10, RP11-371E8.4, CDK5R1, TOM1L2, ZFHX2, GALNT16, ACADVL, PCDHGB2, GRIPAP1, PLEKHO2, CTD-3138B18.4, GAPDHS,
RARG, PENK, FTSJ3, IRF2BP1, SAFB, CTDP1, NME1-NME2, OGFR, COPS7A, GJB1, ZNF579, SMG5, PPP1R37, BAX, OTUD5, SCAF1, FAM180B, UQCRFS1P1, CH507-9B2.4, RBM42, BCL7A, NLGN3, LTBP3, LINGO1, LAMA3,
RP11-599B13.6, AC037459.4, STOML1, ZNF512B, ITGB1P1, MVD, PHLDA3, C1QTNF1, TTR, ISLR2, SNRNP70, SNRNP35, MVP, ST3GAL5, PPP1R9B, RPSAP70, RNF103-CHMP3, JOSD2, DOHH, RBM19, SYP, IVD, ORAI1, SIRT6, MON1A,
TNS2, CXXC1, MID1IP1, AC009022.1, ARAF, TRIM62, NOVA1, KRT16, CDIPT, MBD3, DDRGK1, RBM10, ENO1P1, GRID1, AL034550.1, STMN2, S100A1, PLCXD3, SHISA6, TAF15, TRAF2, NAP1L3, FAH, GSPT2, SAMD1,
ENTREP3, IFITM3, XPNPEP2, KCTD15, SYBU, NPY1R, AC010970.2, ERF, SH3BP5L, USP5, CH17-60O17.7, FXYD3, DACT2, SIX5, NPIPB9, MEN1, SDSL, INPP5K, FBXO10, NDRG2, BORCS6, SPRYD3, FAM3C2P, NEO1, WDR74,
CLEC4G, DPAGT1, SGCA, EHD1, AL513122.2, CTB-50L17.10, NFKBIB, FAM89B, DGKG, LAMA1, MAPKAPK3, TUBA1A, ZNF444, BNIP3P5, ASPNAT, SLC7A5, PKM, RFX5, HYOU1, BRF1, GPR153, CCND1, SAFB2, THTPA, FGFBP3,
DNAJC17, TBC1D13, NDUFAF1, SLC5A1, SPHK2, GSN, RP11-977G19.10, RAB27A, CAVIN1, SMARCA2, ITIH2, AKAP8L, MNX1, IMP3, PPIB, FAM149A, ABHD15, APOL2, TRIM74, PQBP1, LIMK2, MAP3K11, COMMD4, TNFRSF1A

Down-regulated or lower (250):
AC004057.1, AC006011.4, AC008074.1, AC016577.1, ACAP2, ACER3, ACKR2, ACSBG2, ACSL4, ACTR3, ACTR3C, ADGRG3, ADTRP, AFF4, AKAP7, AL365273.1, ALOX12P2, AP003419.11, APOBR, APPL1, ARHGAP15, ARL5A, ARL6IP6, ASPM, ATF2,
ATG12, ATL2, ATP6V0D2, AZI2, BAIAP2L1, BCL10, BEX5, BLZF1, BMPR2, BNIP3, BNIP3L, BP-21201H5.1, BTNL8, BUB1, C2orf69, C7orf57, CAV2, CCDC138, CCNB1, CCNC, CCNG2, CCNYL1, CCT4, CD177, CD207,
CDC25C, CDC42EP3, CFAP107, CFAP210, CIP2A, CKAP2L, CLMB, CMTM6, CPEB4, CRY1, CSF2RA, CTD-2370N5.3, CTD-3105H18.18, CTSK, CXCL5, CXCR4, CYP4F3, DCAF10, DCPH1, DEPDC1, DGAT2, DIAPH3, DLGAP5, DMAC2L, DNAH5,
DNAI7, DOCK11, DOCK4, DTD2, ECT2, EGLN3, EIF2A, ELL2, ERBIN, ERCC6L, ERMN, ERO1A, ESM1, FAM153B, FAM91A1, FASTKD2, FBXO43, FCAR, FCGR2B, FCGR2C, FCGR3B, FCHO2, FER1L5, FGF23, FOXP2,
FYTTD1, G2E3, GFM1, GNB4, GNPNAT1, GOLPH3, GORAB, GP6, GS1-259H13.13, HAUS6, HEATR5A, HJURP, HLTF, HMMR, HS3ST2, IFNGR1, IL1R2, ITGA2B, ITGB3BP, KCND2, KCNJ13, KCNRG, KDM3A, KDM7A, KIF11,
KIF14, KIF2A, KLHDC2, KPNA4, LEMD1, LIMS1, LIN9, LRIF1, LYPLA1, MAGEA6, MANEA, MAP3K2, MARCHF6, MARCHF7, MBNL1, MCEMP1, MEI1, MEIG1, MEIKIN, MIGA1, MOB4, MROH7-TTC4, MRPL30, MRPS30, N4BP2,
NAA50, NEK2, NEK3, NRIP1, NUF2, NUP155, NUP58, NUS1, PABPC1, PBK, PCNP, PER2, PIK3CA, PPARGC1B, PPAT, PPFIA4, PPIP5K2, PPP1R2, PPP4R2, PPP4R3B, PRKAA1, PRKCI, PRKRA, PRPF40A, PWWP2A,
QKI, RNF11, RNF138, RNF2, RP11-466F5.6, RP11-500M8.7, RP11-544M22.13, RP11-551L14.8, RP11-572P18.1, RP11-777B9.5, RPL18AP3, RPL3P2, RPS3AP26, RTKN2, SASS6, SCAMP1, SCFD1, SEC24A, SENP7, SEPTIN10, SEPTIN14, SGO1, SGO2, SIGLEC12, SLC25A24,
SLC25A48, SLC35A3, SLC35F5, SLC66A3, SLC9A4, SNAI2, SP3, SPAST, SPDL1, SPINK5, SPMIP5, SPOPL, SPP2, STAM2, STK38L, STON2, STT3B, STYX, SUZ12, SYNJ2, TAB2, TAF9, TANK, TDRD6, TENT2,
TKTL1, TMEM132B, TMF1, TOMM70, TOPBP1, TTC39B, TTK, TXNDC9, U2SURP, UBE2F-SCLY, UBE2J1, USF3, USP37, VMP1, XDH, XPO1, YPEL1, YTHDF3, YWHAQ, ZBTB11, ZC3H6, ZNF267, ZNF639, ZNF99, ZYG11B
